# Altretamine_CHP-212

Organism: Homo sapiens
Source: Harmonizome dataset Tahoe Therapeutics Tahoe 100M Perturbation Atlas
Set type: drug perturbation
Association: gene-drug perturbation associations by differential expression of gene following drug perturbation
Measurement: gene expression by RNA-seq

Altretamine perturbation in CHP-212 cell line (Tahoe Therapeutics)

Increased expression (100):
LPIN1, MEIS2, DDX1, GBE1, FAM13A, DST, DSCAM, HMBOX1, OGA, LGR5, MED13, KMT2C, KDM3A, CDH10, FNDC3B, HELZ, UBR5, LRBA, NRIP1, AOPEP, MSI2, BIRC6, NAMPT, MBNL2, TLE4,
DTNA, TENT5A, ADGRG6, SOS1, PCM1, PTPN13, WAC, ZCCHC7, APP, RNF213, MNAT1, PICALM, CCNL1, CASC3, CNOT1, SNX13, MBD5, ANTXR1, COPA, CCNY, ZMIZ1, ZBTB20, ZNF292, KLHL13, LSAMP,
AUTS2, PUM2, MAP3K1, CLTC, CD36, AFF4, VEGFA, EYA1, CLASP2, RAB3GAP2, PPP1R15B, RPS6KA3, VMP1, DENND1A, UTY, NBAS, WDR26, HSPA8, CDC73, XPO1, ADAR, RBFOX2, RBM20, WDFY3, DIP2C,
PIP5K1A, TANC1, HIF1A, TBC1D22A, PHC3, HNRNPH1, SETD5, HOOK2, RBM26, ACSL3, RUNX1T1, EIF4B, PSD3, SPTBN1, ZFAND3, IGF2BP2, TNKS, CD46, ASCC3, LUC7L3, PEAK1, MED13L, MLLT10, PRPF8, MEF2A

Decreased expression (100):
GAPDH, PTMA, IGF2, VIM, AKAP12, RPS6, RPL23, RPLP1, RPL35A, RPL19, TPT1, RPS24, TMSB10, NUCKS1, FTL, RPL34, ACTG1, HSP90AA1, NALF1, NRG1, RPL37A, RPLP0, RPS3, RPL36, RBMS3,
RPL12, VCL, TOMM20, RPS12, RPL31, RPS19, HSP90B1, BMPR2, RPL32, DPH6, RPS8, GPC5, TIMP3, LIMS1, DCAF7, CRH, RPS25, IER3, CADM2, RPL38, EIF1, RPS27, H3-3B, IGFBP3, RPS14,
S100A9, PABPC1, B2M, S100A6, RPS27A, LINGO2, NME2, RPS11, TBX2, RPL7A, B3GALT1, RPS5, RPL37, RPS15, RPS21, SCN9A, TOP2A, RPL28, RPL26, RPS20, NAP1L1, RPL27, MARCKS, RPS23, RPL30,
THSD4, RPS29, PITPNC1, ARL6IP1, RPS17, RPS2, RPL7, ASH1L, CUX1, SOX4, RPL9, TPI1, SYT1, RPL35, RPL8, COL1A1, GNAS, RPLP2, RPL5, RHOBTB3, BCAS3, TPM4, UQCRB, VDAC1, BICD1
